Organism: Mus musculus (genes given as human orthologs)
Source: Harmonizome dataset RummaGEO Drug Perturbation Signatures
Set type: drug perturbation
Association: gene-drug perturbation associations by differential expression of gene following drug perturbation
Measurement: gene expression by RNA-seq

Increased expression (11):
COL19A1 COL6A6 CTNNA2 CTSE DLK1 EPHA3 GRID2 LHX8 NNT PAX3 WDFY1

Decreased expression (8):
- MAPKAPK3 (MAPK activated protein kinase 3)
- BMP5 (bone morphogenetic protein 5)
- PARP3 (poly(ADP-ribose) polymerase family member 3)
- MAPKAPK2 (MAPK activated protein kinase 2)
- DDIT4 (DNA damage inducible transcript 4)
- RPL29 (ribosomal protein L29)
- PAFAH1B2 (platelet activating factor acetylhydrolase 1b catalytic subunit 2)
- GPC1 (glypican 1)

Set: GSE67266_2_v_3_etoposide_mouse
wt eto 1h rep etoposide (20µm) replicate /variation vs mk2/2 ko mock 1h rep mock/dmso replicate /variation mk2/3 (RummaGEO, )
Study: GSE67266
Link: https://rummageo.com/term-search?q=GSE67266
